Organism: Homo sapiens
Source: Harmonizome dataset LINCS L1000 CMAP Chemical Perturbation Consensus Signatures
Set type: small molecule perturbation
Association: gene-small molecule associations by differential expression of gene following small molecule perturbation
Measurement: gene expression by L1000 assay

Increased expression (50):
HS2ST1, RFXANK, IFI44, MEOX1, IKZF1, PAICS, NR2F1, GABRA6, CD93, ACSL5, FAM124B, ZIC1, LIFR, APLNR, SOSTDC1, TGFB3, TNFRSF1B, KDELR2, RALBP1, IFI44L, NENF, RPL36AL, PTPN2, ARHGEF15, FRAT1,
FRAT2, CYP26B1, ATP2B1, ZDHHC6, RNASET2, USB1, AFG2B, IFIT1, ZNF556, DAP, BMP6, MX2, DVL3, ZNF93, FAM107A, PBX2P1, ID4, XIAP, LSM14A, MMRN2, TBC1D31, LRRC41, GNG5, AFG3L2, ZNF702P

Decreased expression (49):
- PAFAH1B1 (platelet activating factor acetylhydrolase 1b regulatory subunit 1)
- SYNGR3 (synaptogyrin 3)
- SUZ12 (SUZ12 polycomb repressive complex 2 subunit)
- ODF1 (outer dense fiber of sperm tails 1)
- PCLO (piccolo presynaptic cytomatrix protein)
- ZMYM2 (zinc finger MYM-type containing 2)
- TCL1B (TCL1 family AKT coactivator B)
- CANT1 (calcium activated nucleotidase 1)
- ITGB6 (integrin subunit beta 6)
- TBP (TATA-box binding protein)
- PGK2 (phosphoglycerate kinase 2)
- ACTR5 (actin related protein 5)
- NUDT13 (nudix hydrolase 13)
- ISL1 (ISL LIM homeobox 1)
- SOD3 (superoxide dismutase 3)
- EPN2 (epsin 2)
- FNDC11 (fibronectin type III domain containing 11)
- GCGR (glucagon receptor)
- FAM163A (family with sequence similarity 163 member A)
- DBH (dopamine beta-hydroxylase)
- KIAA1549L (KIAA1549 like)
- SIM1 (SIM bHLH transcription factor 1)
- GREM1 (gremlin 1, DAN family BMP antagonist)
- ELAVL4 (ELAV like RNA binding protein 4)
- AURKC (aurora kinase C)
- MEGF9 (multiple EGF like domains 9)
- SPMAP2 (sperm microtubule associated protein 2)
- ADNP2 (ADNP homeobox 2)
- SCTR (secretin receptor)
- RALGAPB (Ral GTPase activating protein non-catalytic subunit beta)
- FSTL3 (follistatin like 3)
- ZNF750 (zinc finger protein 750)
- ADCY10 (adenylate cyclase 10)
- PRM2 (protamine 2)
- PRPH (peripherin)
- NSUN5 (NOP2/Sun RNA methyltransferase 5)
- TTC22 (tetratricopeptide repeat domain 22)
- GAPDHS (glyceraldehyde-3-phosphate dehydrogenase, spermatogenic)
- UBQLN3 (ubiquilin 3)
- PMPCB (peptidase, mitochondrial processing subunit beta)
- LTBP2 (latent transforming growth factor beta binding protein 2)
- RDH5 (retinol dehydrogenase 5)
- RHOT1 (ras homolog family member T1)
- ADAMTSL2 (ADAMTS like 2)
- SMURF2 (SMAD specific E3 ubiquitin protein ligase 2)
- KLHL18 (kelch like family member 18)
- MAGI2 (membrane associated guanylate kinase, WW and PDZ domain containing 2)
- SLC46A3 (solute carrier family 46 member 3)
- HSPB7 (heat shock protein family B (small) member 7)

Set: BRD-K25329768
